Organism: Mus musculus
Source: Enrichr library RNAseq Automatic GEO Signatures Mouse
Set type: genes differentially expressed between conditions of a GEO RNA-seq study

Up-regulated or higher (250):
2900026A02Rik, AC152063.15, Adam11, Adrm1, Adtrp, Ahr, Ahsg, Amacr, Ang, Angptl4, Arhgap45, Arl16, Arrdc4, Atn1, Avpr1a, Bcl3, Bfar, C1s1, C2cd2l, C6, Cables1, Camk2n1, Cblc, Cbx4, Ccdc122,
Ccdc125, Ccdc157, Ccdc162, Ccl19, Ccl5, Cd37, Cd3d, Cdh18, Cdh2, Cdhr5, Cebpb, Cebpd, Cfb, Cldn3, Clec7a, Clk1, Cnot12, Cp, Cpox, Cpq, Crebzf, Csf2ra, Cxadr, Cxcr3, Cygb,
Cyp17a1, Cyp2c67, Cyp4f15, Ddit3, Des, Dexi, Crp, Dnajb4, Dusp12, Dusp8, Efhd2, Lbp, Eif2ak3, Eif2s3y, Elavl1, Elf3, Epha1, Epha2, Epm2aip1, Erf, Fam20a, Fam20c, Fas, Fbp1, Flt3l,
Flvcr2, Fn1, Foxp4, Fyb2, Fzd1, Gas1, Gcc2, Gdf15, Gjc2, Glul, Gm20547, Gm21992, Gm379, Gm38392, Gm7206, Gm8355, GM9747, Gphn, Grb14, Gulo, H2-M2, H2-Q5, H2-Q6, H2-Q7, H3f3b,
Habp2, Hamp, Hand2, Hexim1, Hnf1b, Hnrnpa0, Hnrnph1, Hp, Hpx, Hs6st1, Hspa2, Htra4, Hvcn1, Iffo2, Igf1, Igfbp2, Igfbp4, Igkv10-96, Ihh, Ik, Inhbe, Irak1bp1, Irf2bp1, Itga10, Itih2,
Jun, Jund, Kbtbd11, Klf2, Lacc1, Ldb1, Lect2, Leprotl1, Lhpp, Lifr, Lipc, Lipg, Lyz2, Magix, Marco, Mfap1b, Mib2, Miga1, Mkrn2os, Mlycd, Mmp24, Ms4a4b, Ms4a7, Myrf, Nck1,
Nfe2l2, Nfkb2, Nfkbia, Ngdn, Nipal1, Nr2f2, Nr2f6, Nt5c2, Oaf, Oat, Ocel1, Pacsin3, Papss2, Parp16, Pawr, Pbxip1, Pdcl, Pdgfa, Pdlim1, Pdzrn3, Pemt, Per2, Pf4, Pglyrp2, Pgpep1,
Pkdcc, Pklr, Plscr1, Pnn, Rbp4, Ppp4r4, Prpf38b, Psmg4, Ptms, Ptp4a1, Rasal3, Rdh9, Rela, Relb, Rgn, Rhou, Rnase4, Rnf103, Rnf43, Rps15a-ps5, Rras, Rsrp1, S100a4, S100a6, Safb2,
Scarb1, Sdccag8, Sem1, Sema4g, Serping1, Sfi1, Slc12a4, Slc13a3, Slc25a47, Slc2a2, Smagp, Smim10l1, Smndc1, Smoc1, Srd5a1, Srrm4, Stap2, Steap4, Stra6l, Sult1a1, Syt12, Tcim, Tef, Tenm3, Tmem131l,
Tmem25, Tmem71, Tmem82, Tmie, Tnfaip3, Tnfrsf12a, Tnfsf12, Tns2, Trem2, Trf, Trim39, Trim7, Trim8, Tsc22d1, Tsc22d3, Ube2e2, Vsig8, Wfdc17, Wfdc21, Xlr4b, Zfhx2, Zfp1009, Zfp579, Zfp825, Zfpm1

Down-regulated or lower (250):
A1cf, Abcb6, Abcc12, Abcc2, Abcc3, Abcc4, Abcc5, Abcg2, Abcg5, Abcg8, Abhd4, Acp7, Acsm2, Adora1, Ak4, Akr1c13, Akr1c19, Aldh1a7, Aldh3b1, Amn, Aox1, Ap3s1-ps1, Apela, Aqp8, Atm,
Atp2b2, Avpi1, Bet1, Bicd2, Bin1, Blvrb, Btnl9, C2cd2, Cachd1, Cad, Capn8, Cpb2, Cavin3, Cbr1, Cbr3, Cdc14b, Cdcp1, Cds2, Ces1a, Ces1g, Ces1h, Ces2c, Ces2g, Cgref1, Chpt1,
Cldn1, Clpb, Cmpk2, Coro6, Creg1, Ctps1, Cyb5b, Cyp1a1, Cyp1a2, Cyp21a1, Cyp2a4, Cyp2a5, D630045J12Rik, Ddc, Ddit4l, Degs1l, Dhx58, Dnajb14, Dock1, DUSP13, Dusp4, Dusp6, Efr3b, Eif4ebp1, Emc9,
Entpd5, Epb41l1, Ephx1, Esam, Esd, Extl1, Fam13a, Fam162a, Fam241b, Fbxo7, Flacc1, Flt4, Focad, Foxn3, Gbe1, Gclc, Gfm1, Gldc, Gm10356, Gm12070, Gm12751, Gm14296, Gm15725, Gm18635, GM20721,
Gm5537, Gpam, Gpc1, Gpx2, Gpx4, Gss, Gsta1, Gsta2, Gsta4, Gsta5, Gstm1, Gstm2-ps1, Gstm4, Gsr, H2-T11-ps, Heph, Hkdc1, Hspa12a, Htatip2, Htt, Il4ra, Ipo13, Kcne3, Kdr, Keg1,
Lcor, Lipn, Lnpep, Lonrf3, Lrrc58, Ly6f, Lyve1, Mast2, Mdm2, Megf9, Meig1, Mest, Mgst2, Mgst3, Mmgt1, Mmrn2, Mthfd1l, Mx1, Nat8f5, Ndrg1, Ngf, Nln, Nme1, Notch1, Nqo1,
Nrxn1, Nudt11, Oasl1, Osbpl3, Osgin1, Pafah2, Pcsk6, Pepd, Pfas, Pgd, Ggt1, Pgm2, Pgrmc1, Phkb, Pi4ka, Pigq, Pir, Pitrm1, Pkd1l1, Plekhb1, Ppfibp2, Prdx3, Prdx6, Prkaa2, Psmb5,
Psmd5, Psme4, Ptcd3, Rab3d, Rab5if, Rarres1, Rnf128, Rrm2, Rsad2, S100a10, Cd36, Sema5b, Serpina5, Serpinb1b, Sfxn1, Slc1a1, Slc1a4, Slc25a17, Slc25a37, Slc25a48, Slc25a5, Slc26a6, Slc27a4, Slc2a1, Slc35d1,
Slc35f2, Slc39a5, Slc48a1, Slc6a9, Slc7a11, Slc9a6, Slfn5, Slfn9, Sqstm1, Srpk2, Srxn1, Sstr5, Star, Strbp, Styk1, Taldo1, Tbcd, Me1, Tekt5, Tex2, Tfrc, Them6, Thop1, Timm50, Tkt,
Tmem62, Tomm5, Trrap, Tspan17, Tuba4a, Tubgcp4, Txn1, Txnrd1, Ubap1, Ube2o, Ubr4, Ugdh, Ugp2, Ugt1a6a, Ugt2b34, Ugt2b35, Ugt2b38, Ugt2b5, Usf3, Utrn, Vps13c, Vps13d, Vtcn1, Zbtb20, Zdhhc17

Set: Nrf2 Downstream Akt Hepatomegaly GSE134188 2
Study: GSE134188
